Gene set: Bimatoprost_NCI-H2347
Species: Homo sapiens
Database: Harmonizome dataset Tahoe Therapeutics Tahoe 100M Perturbation Atlas
Description: Bimatoprost perturbation in NCI-H2347 cell line (Tahoe Therapeutics)
Set type: drug perturbation
Association: gene-drug perturbation associations by differential expression of gene following drug perturbation
Measurement: gene expression by RNA-seq

Increased expression (100):
HSP90B1, HNRNPH1, LAMB3, RPS12, HSP90AB1, NPM1, HMGB2, HSPA5, ELL2, CTNNB1, MT2A, MSN, RPS3, MYL6, DSPP, RPL9, RPLP0, RPL7, SDC4, NAP1L1, CANX, TPT1, DCBLD2, PRRC2C, RPL37A,
HIVEP2, ABTB2, GBE1, HNRNPA1, ABL2, ENO1, DNAJC5, AKAP13, PABPC1, KTN1, LAMC2, RPL37, DOCK5, ANXA1, SGMS2, NDRG1, RPS27A, FHIP1A, PPP1R15A, NAMPT, BIRC3, MAP4K4, ANO6, PCBP2, EGFR,
NFAT5, NFKBIZ, B2M, MCL1, EEF1A1, EIF3A, SET, RPL12, ATP2B1, KIAA1217, CD44, PLOD2, RB1CC1, APP, ATP1B1, RNF19A, HNRNPA2B1, SFPQ, VIM, EZR, SERPINB1, VGLL3, RBM25, GLS2, MYO5B,
IRS2, EEF1D, PDE4D, TMTC2, CRIM1, MAST4, RACK1, DST, TUFT1, SOD2, RPS6, SAMD4A, ZBTB10, RPS4X, CALR, CD109, USP53, HNRNPDL, PPFIBP1, TNPO1, DDIT4, CXCL8, RPL13A, TPR, RPS17

Decreased expression (100):
GAPDH, FN1, POTEF, LPP, ACTG1, IGFBP3, LIMCH1, TMSB10, CCND1, KRT7, IFI27, ITGA2, MDK, YWHAZ, ERO1A, CD2AP, TPM4, UBC, PKM, LY6E, GNAS, FTH1, S100A10, RPL8, TMEM165,
FTL, GRB10, HSPB1, TMEM123, FNDC3B, TMEM263, FBXO32, CSTB, P4HB, TSC22D2, UBE2H, MBOAT2, HLA-B, MAP1B, HDLBP, FAM3C, RBPJ, RAI14, LMAN1, TM4SF1, ZFP36L1, RPS23, PPDPF, ITCH, KDM5B,
KRT8, PRRC1, SMURF1, WASF2, NPEPPS, LMNA, P4HA1, COPB2, RRBP1, KRT18, HMGA1, S100A6, IFITM1, SOX4, FUT8, MCU, AP3B1, KPNB1, TKT, ABCA1, SLC5A3, MX2, ARF1, RAB11FIP1, RPL32,
RNF213, LDHA, LMO7, MAML2, SPATS2L, RAB1A, CTSB, PARP14, SEC24D, CAPN2, ZNF217, KCNQ5, F3, H1-0, FBXO34, IFITM3, MSI2, HLA-A, MAP4, MRPS6, GPRC5A, LGALS3, IFI6, MAP3K13, TRAM1
